Valproic Acid-1500 mg/kg in Water-Rat-Liver-1d
Rattus norvegicus, Enrichr library DrugMatrix

Set type: genes differentially expressed in rat or human cells and tissues after a compound
Resource: https://ntp.niehs.nih.gov/drugmatrix/

Up-regulated or higher (292):
Aadat, Abcd3, Acaa1b, Acaa2, Acadl, Acadm, Acads, Acadvl, Acat1, Acox1, Acox2, Acsl1, Acsl4, Acsm2, Acy1, Adamtsl4, Adh1c, Adtrp, Agpat2, Aig1, Akr1a1, Akr1c14, Alad, Alas1, Aldh3a2,
Amfr, Apcs, Apoe, Tat, Atp1b1, Atp5mc2, Azgp1, Babam2, Bcap31, Bri3, Bsg, Btf3, C1qbp, Calm3, Camk2n1, Cavin3, Ccl6, Cdv3l1, Ces1c, Cfl1, Chpt1, Churc1, Cisd1, Cisd3, Cldn3,
Clpp, Clta, Clu, Cmbl, Cops6, Copz1, Cox5a, Cpb2, Cpt1a, Cpt2, Crat, Crot, Csad, Ctsh, Cuta, Cxcl12, Cxcl9, Cyb5a, Cycs, Cyp17a1, Cyp2e1, Cyp3a23-3a1, Cyp7a1, Ddx42, Decr1,
Dgat2, Ebpl, Echdc2, Eci3, Eef2, Ehhadh, Eif2s2, Eif3h, Eif4ebp1, Emc3, Enc1, Ephx1, Ephx2, Etfb, Ethe1, Faap24, Fabp1, Fabp7, Fads1, Fahd2a, Fam120a, Fam98a, Fbp1, Fcgrt, Fth1,
G0s2, Gadd45a, Galnt2, Gars1, Gclm, Gjb1, Gpat4, Grhpr, Grpel1, Gsta2, Gtf2b, Guk1, Haao, Hacd2, Hacl1, Hadh, Hadhb, Hectd1, Herpud1, Hexa, Hmga2, Hmgcs1, Hmgn3, Hrg, Hsd17b10,
Hsd17b2, Hspa8, Hspe1, Ibsp, Ilk, Immt, Ip6k1, Itga7, Klf15, Lactb2, Lamp2, Laptm4b, Ldha, Ldhal1, LOC120102456, Lrpap1, Lrpprc, Lyve1, Mcrip2, Mfn2, Mfsd2a, Mgmt, Mgst1, Mlycd, Mrfap1,
Mrpl16, Mrpl17, Mrpl27, Mrpl28, Mrpl30, Mrpl9, Mrps12, Msmo1, Msrb1, Napa, Ndufa10l1, Ndufa3, Ndufaf8, Ndufb10, Ndufb7, Ndufs7, Nit1, Nlgn2, Nomo1, Nop9, Nptxr, Nr0b2, Ntmt1, Nudt7, Os9,
P2ry2, Pdk4, Pdlim1, Pecr, Pex11a, Pgam1, Pgrmc2, Phb2, Phlda3, Pitpnb, Pitrm1, Plaat3, Plin3, Pnpla2, Ppcs, Prelid1, Prodh2, Prph, Prps1, Psat1, Psma5, Psmb3, Psmb4, Psmb7, Psmc1,
Psmc2, Psmc4, Psmd2, Psmd6, Psme2, Pts, Pxmp4, Rab11a, Rack1, Ran, Rbis, Reep6, Retsat, Rexo2, RGD1561181, RGD1564906, Rnaset2, Rnps1, Rpl10, Rpl10a, Rpl12, Rpl23, Rpl29, Rpl32, Rpl39,
Rps10, Rps15, Rps17, Rps19, Rps20, Rps3a, Rps6, Rps8, Rpsa, Samm50, Sat2, Sdhb, Sdhd, Selenow, Serpina3c, Serping1, Shmt2, Slc22a18, Slc22a7, Slc25a10, Slc25a20, Slc25a25, Slc25a30, Slc25a33, Slc27a2,
Slc3a2, Slc6a13, Smad5, Smpd1, Spic, Sptbn1, Srd5a1, Stmn1, Stmp1, Suclg1, Sult1a1, Sult2a1, Swi5, Tacr1, Tceal9, Tcp1, Tfam, Tgm2, Timm10b, Tm4sf4, Tmem134, Tmem14c, Tmem150a, Tmem97, Tnfrsf9,
Tprg1l, Tpt1, Tsku, Txn1, Tyrobp, Uap1l1, Ufsp2, UGT1A6, Uqcrh, Urod, Use1, Vnn1, Wsb2, Yars1, Ybx1, Zeb1, Zwint

Down-regulated or lower (308):
Tspan12, Nsdhl, Apoa5, Cyp3a18, Nipsnap3a, Myd88, Gc, Ube2r2, Otc, Cyp2c6, Snw1, Ypel3, Ugp2, Ssr2, Sdf2l1, Abi1, Scp2, Serpind1, Prkd3, Dusp11, Avpr1a, C5h1orf210, Zfp36l1, Slc10a1, Rdh7,
Pdia4, Banf1, Tmed9, Golga4, Havcr1, Hao2, Bkgd, Akr7a3, Crem, Tsc22d1, Vdac2, Cdo1, Map2k5, Selenoi, Gckr, Dhtkd1, Slc2a2, Slc40a1, Pon1, Anapc2, Tbca, Pnp, Icam1, Tram1, Rrp7a,
Ghdc, Fetub, As3mt, Fcna, Plg, Ivns1abp, Alb, Glul, Srsf5, Slco1a1, Pdk1, Upb1, Ndufb11, Pxmp2, Tmbim6, Oas1k, Dio1, RGD1565889, Dcxr, Zfyve21, Sod1, Txnip, Ubl3, Cd1d1, Tcp11l2,
Vamp4, Washc3, Slco2b1, Isca2, Cops9, Arhgef19, C1qa, Plpp3, Ppp1r3c, Bckdhb, Cpeb4, Lamtor2, Gamt, Pabir1, Fkbp11, Clpx, Serpina10, Pbld1, Eif2s1, Nherf1, Wfdc2, Gemin6, Asic3, Klkb1, Manf,
Oaf, Lcat, Vps51, Apoa2, Tmem205, Nfatc4, Plpp5, Sars1, Cxxc5, P4hb, Gucy1b2, F10, Prdx4, Mbl1, Fbxo9, Kank1, Pccb, Sec22b, Yipf1, Pigr, Slc37a4, Cd302, Cth, Hibadh, Mtx2,
St3gal6, Adora3, Rab5if, Aldh6a1, C5l1, Depp1, Khk, Sub1, Enpp2, Cdc42, Cyp2c22, A2m, Mtarc1, Bmal1, C4bpb, F5, Cbs, Ppp1ca, Arf4, Fbxw5, Atosa, Asgr1, Spcs3, Copb2, Kat2b,
Osbpl9, Abhd8, Gstt3, Nr1h4, Marchf6, C13h1orf115, Kdelr2, Chka, Gstm1, Gsta3, Nt5e, Rps11, Sar1b, Ddc, Cyp1a2, Itih4, Rnf19a, Hsd3b7, Cpn1, Pon2, Fasn, Pyroxd2, Pck1, Nme2, C2, Rnf8,
Dram2, Nfe2l2, Dpys, RGD1565157, Stap2, Rarres2, Katnbl1, Nfib, Ssr3, Fahd1, HSD3B, Pdia5, Selenof, Ube2b, Mgat1, Ahcy, Rpl18, Cideb, Secisbp2l, Rpl6, Gnpnat1, Yipf5, Cfi, Ndufa5, Asgr2,
Eif5, Ces1e, G6pc1, Naxd, Lage3, Spon2, Canx, Ctsc, Tmed2, Kynu, Hp, Tarbp2, Comt, Dlc1, Pnrc1, Serpini2, SULT1C1, Gk, Cela1, Fgb, Sult1e1, Fmo1, Stac3, Cdh1, Alas2,
Gbe1, Ugdh, Pgap6, Serp1, Creg1, Slc38a3, Vtn, Rai14, Inmt, Serpina3n, Mif, Tmem176a, Bet1, Gcgr, Apoa1, Pmvk, Cept1, Pfkfb1, Insig2, Mier1, Inpp5d, Ppa1, Mpc1, Rbp1, Proc,
Clp1, Cyp2f4, Nrep, RGD1309362, Cdc50a, C9, Tln2, Carhsp1, Rida, Ammecr1l, Pah, Adi1, Idi1, Osgin1, Atp5f1a, Enpp3, LOC685548, Urah, Kcna2, Gnmt, Ndfip1, Nlrp6, Selenop, Spp2, Ugt2b15,
Fmo3, Dnajb9, Cyp2c11, Cyp2a2, Abca8a, S100a16, Cd14, Tuba1b, Glyatl2, Gchfr, Akr1d1, Baat, LOC120101643, Mrps35, LOC679725, Smim14, Lman1, Rnase4, Ca3, Sparc, Egfr, Vegfa, Mrps5, Myo1b, Cmpk1,
Itih3, Apoc1, Cp, Acly, Stat3, Slc19a2, Vps29
